# stat5b 18687707 colon lof mouse gpl5759 gds3385

Organism: Mus musculus
Source: Enrichr library TF-LOF Expression from GEO
Set type: genes differentially expressed after knockdown, knockout, mutation or overexpression of the named gene
Resource: http://www.ncbi.nlm.nih.gov/geo/

Up-regulated or higher (138):
Ank, Slc25a13, XM_149387_AT, Kdm5b, MARC2, Sgpl1, XM_977014_AT, Hoxb4, Pfkl, XM_977080_AT, Gdpd2, Dio1, Hsd17b4, Lipe, Golt1a, Mxi1, Trim15, Slc27a4, Mad2l1bp, XM_978814_AT, Gstk1, Tubb2a, Ap1ar, Ttc39c, XM_982283_AT,
Hsdl2, Oma1, Ubap1, XM_977117_AT, Nyap1, Tmem139, Entpd5, Ugt2b34, Ces1d, XM_001005887_AT, XM_989154_AT, Zfyve1, Rhoc, Osbpl11, XM_987813_AT, Lzic, Hoxb8, XM_001001918_AT, Fmo1, Pnpo, Pisd, Akr1c12, XM_977190_AT, Fa2h, XM_977268_AT,
Ednrb, Lrrc42, Asap1, Nceh1, Pdlim2, Tmt1a, Sgk2, Gipc2, Ces2a, Sec22a, Gstm4, Gpr160, Slc37a2, Slc35f5, Paqr5, XM_977150_AT, Cmbl, Tstd1, Lmo4, Mier1, Riok3, Hoxd9, XM_976874_AT, Rell1, Prpsap1,
XM_978902_AT, Utp14b, Mpst, Pnpla2, XM_978855_AT, Abcd3, Frmd8, Retreg3, Galc, Lrp12, XM_991360_AT, Adtrp, Eps8, Khk, Akr1c13, Chst11, Rhot2, Fmo5, Coro2a, Epb41l3, XM_992529_AT, Pex3, XM_910462_AT, Pstpip2, Akr7a5,
Nts, Mcoln1, XM_977047_AT, Nudt4, Dusp9, Cast, XM_001001929_AT, Galns, XM_977230_AT, XM_001001909_AT, Rfk, Ydjc, Isx, Tbx3, Mtmr11, Hmgcs2, Slc16a9, Atl2, Slc47a1, NM_008016_AT, G6pdx, Ifngr1, Hao2, Sprr1a, XM_976984_AT,
Pmaip1, XM_991513_AT, Cdc14a, Pmm1, Siral2, Atp8a1, Rassf10, Reep6, XM_975034_AT, Fbxo25, Ttyh2, Rnf181, Slc30a10

Down-regulated or lower (35):
Lman1, XM_921483_AT, Ica1, Rad52, Cmas, Dcps, Cdr2l, Elapor1, Txndc5, Gask1b, XM_921474_AT, XM_911470_AT, Mptx1, Abi3bp, XM_356065_AT, XM_987491_AT, XM_921468_AT, Zfp664, Bgn, Bhlha15, Cd177, Anxa5, Cadps2, Hid1, Pde2a,
Srp72, Ddx21, Nupr1, XM_001000299_AT, Fcgr2b, Rab27b, XM_001003445_AT, Ppib, Abce1, Arfgef3

Study: GDS3385
